Organism: Homo sapiens
Source: Enrichr library LINCS L1000 Chem Pert Consensus Sigs
Set type: genes differentially expressed after treatment with a drug or compound
Resource: https://maayanlab.cloud/sigcom-lincs/#/Download

Up-regulated or higher (249):
STEAP1, CLEC2B, WWTR1, LAPTM4B, CKLF, ANXA1, FABP4, SKP2, LOXL1, TFAP2C, HOXB7, MLPH, TSC22D1, IFI44, IGFBP5, MFAP2, TOX, ISG15, IFI35, FXYD5, PLAUR, SIRT3, BASP1, LMNB1, AKAP12,
AP2B1, PHLDA1, ISG20, GNG11, GALNT6, LRRC17, LGALS3BP, AXL, IFITM2, JCHAIN, P2RX4, HMGN4, IFIT1, ZNF532, LAT2, IL1A, AREG, CILP, CRABP2, ADIRF, AOC1, ALDH1A3, HLTF, COL6A3, OLFML3,
TNNT1, PLAT, SCG2, CDH3, VWF, SPON1, DNMT3B, IFI27, AHNAK2, CD248, FABP5, ELK3, BCHE, CD58, SFRP4, PEG10, SERPINE1, FSD1, GNG4, FGFR1, MGP, CCN2, TFF3, MAP2K6, TM4SF1,
SOX17, DPYSL3, IFI16, LGALS1, SCGB2A1, HOXB2, MAGED2, S100A6, GSTO1, RGL1, BDH2, EFNB2, IFI6, DEK, SERPINE2, RAB31, PODXL, CAVIN2, TMEM100, F2RL1, IL13RA2, PRKAR2B, SEL1L3, KLK10, AKR1C3,
RAI2, FSTL1, MYOF, ID4, BEX1, STC2, MEIS1, CLDN3, CTBP2, NT5E, IFITM1, KHDRBS3, KRT19, CDH1, ADGRG2, COL1A2, COX7B, INPP4B, NEFH, FRZB, TRIP6, LYPD1, SRPX, PSIP1, ACTG2,
KLK6, TBL1XR1, CXCL14, IFITM3, MATN2, PAM, RRAS2, SLC35G2, IGF2BP3, MLLT11, NR3C1, RGS4, LAMA4, LGALS9, CXCL12, IL1B, CCN1, PPBP, PLAU, PRSS23, CHRDL1, PRNP, CLDN4, LMCD1, BEX3,
SNX11, FUT8, ARID5B, TFPI2, SLC25A24, ID3, CD36, F3, XPO7, IER3, TMEM14A, LAMC1, TFPI, CDC20, CRABP1, POLE2, GALNT10, INHBB, ID1, TXNDC9, UCHL1, TPBG, ALOX5AP, PCK1, TSPAN8,
MSN, PARP2, HDAC9, ESR1, LXN, ADIPOQ, TSPAN5, CIDEC, DLC1, RBP1, LY96, PTN, SPARCL1, ETFB, ETS1, GPRC5A, CDC42, IGFBP4, ARHGEF2, GMFB, SNRPG, CAPRIN2, SLC26A2, RCN1, CCK,
MDK, PLIN1, ALCAM, FZD2, PNMA2, C3, SLPI, SGCE, ARHGDIB, BST2, FN1, LAGE3, COL5A2, LOXL2, THBS1, EPHA3, PLS1, RCAN1, HSPB8, LMNA, SYT11, CNN3, NMI, GNG10, LTBP1,
PSMB9, NAV3, PDLIM1, PCLAF, LDB2, CAV1, IGFBP6, SYT1, LPAR1, TIAM1, CANT1, MALL, IFIT3, MYH11, MME, GJA1, DKK1, MARCKS, ITGAE, KRT18, FABP7, ANPEP, RBBP8, FHL1

Down-regulated or lower (245):
ABCF3 ACSL1 AGAP1 ALB ALDH2 ALOX5 AMBP ANKRD46 ARHGAP32 ARHGEF18 ARL5A ARL8B ATG101 ATG2A ATG4B ATP6V0C ATP6V1G1 BLCAP BLNK BPGM BSCL2 C2CD2L C5 CALML5 CCDC86
CCL20 CCND2 CCP110 CCR2 CD44 CD74 CDC34 CDK19 CEACAM5 CEP76 CHCHD7 CHKA CLASP1 CLCA2 CNNM3 CNOT4 COBLL1 COL4A3 COMT COPA COQ8A CORO1B CSK CTDSPL CTSA
CUL1 CXADR CXCL13 CXCL5 CYP2E1 DAPK1 DDX21 DEFB1 DEPTOR DHCR24 DHRS2 DLX2 DMPK DPP8 DSP DVL1 DVL3 EEF2 EFHC2 ELANE ELP1 ENAH ERBB4 F5 FAM117A
FAM8A1 FARP1 FDX1 FDXR FGFR3 FGG FMO3 FMO5 FRY GALNT1 GGA1 GHITM GLA GMCL1 GNAS GNE GNL2 GOLT1B GPC1 GPI GPX4 GRB14 GRN GRPEL1 HECA
HGF HHEX HIP1R HLA-DQA1 HLF HMG20B HPD HSPA1A HSPA4L ICAM1 IFI30 IGSF6 IKZF1 IMPA2 INPP5A INSIG2 INSM1 INSR IPO13 JMJD6 KAZN KCND3 KCTD13 KCTD5 KIAA0930
KLHDC10 KLHL21 KRT13 KYNU LIMCH1 LIN37 LITAF LRRC59 LYPD3 LYST LZTFL1 MALT1 MAN2B1 MAP3K3 MCOLN1 MIPEP MLF2 MMP12 MMP7 MORC4 MPC1 MRPS2 MSRB1 MXI1 MYO6
NAPA NCK2 NCOA1 NEBL NFATC3 NPIPA1 NPTX2 NQO2 NXF1 OAZ3 ODAM P4HB PDE10A PDPK1 PEG3 PERP PHKG2 PIAS1 PIEZO1 PIGG PIP5K1C PLA2G15 PLBD1 POLR1C PRKCSH
PROM1 PSD3 QPCT RAB5IF RABEP2 RAD9A RORA RRAGD RRP12 RXRA S100P SAC3D1 SDC2 SEC13 SEC16A SERPIND1 SETBP1 SF3B2 SHB SHROOM2 SIK1 SIK3 SLC12A2 SLC16A6 SLC19A2
SLC1A1 SLC6A8 SLC7A7 SMARCA2 SNRNP70 SORBS2 SPAG6 SPSB3 SRPRA ST3GAL5 STUB1 SUPT4H1 SYNC TBL1X TBX3 TCIM TCN1 TCP1 TENT5A TKTL1 TMEM134 TMEM147 TMF1 TOB1 TP63
TRIM24 TSPYL4 TSPYL5 TXNIP TXNL4B ULK1 VDAC2 WBP2 WDTC1 WIPI1 WNT5B YBX3 YTHDF1 ZBTB18 ZDHHC6 ZNF394 ZNF573 ZNF750 ZNF91 ZSWIM8

Set: HDAC3-selective
